Organism: Homo sapiens
Source: Enrichr library LINCS L1000 Chem Pert
Set type: genes differentially expressed after treatment with a drug or compound
Resource: https://clue.io/

Up-regulated or higher (156):
CALU, RFX1, ESYT1, IQGAP1, ETAA1, PID1, CHRM5, BABAM2, RFPL2, ABR, CLEC4A, PPP1R14B, ANXA2P2, GTF2F1, PPIL2, CFI, ARHGAP33, RREB1, DUT, RNASEH2A, ITGA8, PRKAG2, NPM1, KCNMA1, CFH,
DPM2, DNAH6, H2AX, P2RY2, NRSN2, PRB1, SPAG7, SRPK3, MELK, NTRK2, HSD17B11, LGALS4, PLXNB1, IL22RA1, ADRA2A, LOXL2, SLC3A2, CTBP2, GRIK1, ADH5, IDH2, SNCA, CAPRIN1, CDC14B, FNDC4,
JPT2, DPYSL4, SLC29A1, CUL5, ACTB, ZC3H7B, EIF1AX, ATP2B1, HBB, KRT16, INHBE, RENBP, IDH3A, COCH, ADAR, C5, PLXNA1, COX7B, RIMS2, PKP3, CYP2D6, GPER1, POLR3F, NRTN, PRKG1,
BMP3, FUBP1, ANXA2P1, ASPN, SYNGR3, GULP1, DOCK6, SLC22A1, ARHGEF3, SKIC2, NPAS2, NPEPL1, CDKN2D, AKT1, AP3S2, CREB1, RPL18, PPARG, CELF3, ANKRA2, AHCYL2, HOXB8, DTX3, SOD2, CNKSR1,
CTF1, PRX, PLXDC1, SSTR3, CACNA1I, TCF12, RBCK1, CCDC144A, FGA, GAPVD1, HEG1, AASS, ASIC2, HHEX, STX1A, SPINK2, PDLIM1, SLC30A10, DHRS2, ADAMTS8, RPA1, ITGB5, SQLE, CCL25, PRKCI,
CEP72, COX7A2, SPPL2B, ALOX5AP, PODXL, DHRS12, DNMT3L, SRC, PLSCR2, PTK2B, SERPINB13, CRBN, SLC38A6, APIP, GBE1, CGGBP1, ALMS1, ADCYAP1, CAPN1, ADRB3, EPN2, MEST, APEH, CCKAR, PLS1,
APOE, ATAD2, CEP85, PPP2R5D, HLA-DRA, HLF

Down-regulated or lower (86):
CMA1 PIK3R3 NPC1 GOLPH3L KDM5A EFHD1 PRPF4 GFRA4 CYP2C9 EED JADE2 ADAMTS6 CYP1A1 FLJ11292 ZNF862 CABIN1 GUCY1A2 SLC25A46 CASP7 FBN1 PRKACA CTTN TLE1 SRC HNRNPL
DNAJC9 RFX5 EIF5B DUSP4 KRIT1 ATOX1 EIF1 CYB561D2 FBXO11 FZD7 C19orf53 OR10J1 HLA-DQB1 DOK1 CD14 APBA2 AKAP9 FGFR2 HNRNPH2 EFCAB14 NHLRC2 ARL1 SMNDC1 DDX5 CASP3
AUH GPR107 ADGRE3 FER1L4 ASIC3 CDS1 RMDN3 ZNF821 DCTN1 COPB2 HS3ST1 CAPN2 DLK2 AMD1 GLOD4 GGNBP2 DPP6 CINP ARFGEF1 CLIC3 ZNF223 C6orf62 ALDOA ICA1 FKBP4
PLEKHH3 CNOT4 HLA-DRA LPGAT1 ASIC1 CHD9 TGFBR2 TPD52L2 CYP2A7P1 MYL9 C8A

Gene list: CPC019 VCAP 24H-BRD-K86899078-10.0
